Organism: Homo sapiens
Source: Harmonizome dataset LINCS L1000 CMAP Signatures of Differentially Expressed Genes for Small Molecules
Set type: small molecule perturbation
Association: gene-small molecule associations by differential expression of gene following small molecule perturbation
Measurement: gene expression by L1000 assay

Increased expression (157):
UBAP2, GADD45B, TM4SF1, APBA2, IER2, TRMT13, UPF3B, APOLD1, PAXBP1, CDKN1A, GOLGA8A, ATF3, YTHDC1, MAFF, LIPG, SRRM2, ZNF451, PSPC1, CDC7, ABLIM1, JUN, NR4A1, VCPKMT, PARP8, SULF1,
KLF4, CCL2, THBS1, MTF2, CHIC2, RPP38, DNMBP, RSRC2, MECOM, STAT1, STX1A, EMP1, GPATCH8, TKTL1, WDR7, SRSF11, DDB2, JUNB, SOX9, RIOK3, GEM, DACH1, U2SURP, MAL, DHRS2,
PRKRIP1, MYOF, TNIK, CDKN2AIP, PHLDA1, RAE1, THUMPD2, DTL, AZGP1, CDK5RAP3, AMOTL2, GATA3, HLA-DQA1, CCNL1, EGR3, NFKBIA, TAF1D, RFC4, ING3, ARHGAP29, KRT7, PDLIM5, EDN1, EPHA2, IRS1,
ZDHHC11, PAN2, ZNF24, ERBB4, KRT17, LMO3, TUFT1, WEE1, NR4A2, FOSL1, PTPRM, PILRB, PPP1R15A, PALLD, TFAP2B, EGFR, GADD45A, PMS1, CLK4, CYP1B1, FOSB, IRF1, HES1, KLF9, CXCL8,
RELB, PPFIBP2, KLF6, IRS2, IL6, UVRAG, DUSP5, SPG11, SDC4, KRT18, CYP1A1, COBLL1, NRG1, TNFAIP3, SCYL3, TACSTD2, GBP1, INPP4B, SPINK1, EGF, COL4A3, EGR2, NFIL3, HBEGF, LYST,
DUSP6, EGR1, AKAP8L, PER1, IFRD1, PLPP3, TBX3, EXOSC8, PECAM1, MCM7, KRT15, TIPARP, ZNF767P, BHLHE41, MYC, EPB41L4B, PAX8, 1060P11.3, KCNJ16, FLRT3, PLAU, SRSF7, NFATC3, COL13A1, TSC22D2,
ANXA3, ICAM1, GDF15, DMTF1, RGS5, BHLHE40, CROCCP2

Decreased expression (115):
- ABHD2 (abhydrolase domain containing 2, acylglycerol lipase)
- ABR (ABR activator of RhoGEF and GTPase)
- ADD3 (adducin 3)
- ALDH1A1 (aldehyde dehydrogenase 1 family member A1)
- ATP1B3 (ATPase Na+/K+ transporting subunit beta 3)
- B3GNT1
- B4GALT5 (beta-1,4-galactosyltransferase 5)
- BNIP3L (BCL2 interacting protein 3 like)
- C6orf62 (chromosome 6 open reading frame 62)
- CA12 (carbonic anhydrase 12)
- CALR (calreticulin)
- CANT1 (calcium activated nucleotidase 1)
- CAPNS1 (calpain small subunit 1)
- CARHSP1 (calcium regulated heat stable protein 1)
- CCNG1 (cyclin G1)
- CD58 (CD58 molecule)
- CD99 (CD99 molecule (Xg blood group))
- CFH (complement factor H)
- CNIH1 (cornichon family member 1)
- COL1A2 (collagen type I alpha 2 chain)
- COL3A1 (collagen type III alpha 1 chain)
- COL6A1 (collagen type VI alpha 1 chain)
- CPT1A (carnitine palmitoyltransferase 1A)
- CRIP1 (cysteine rich protein 1)
- CST3 (cystatin C)
- CSTB (cystatin B)
- CYBRD1 (cytochrome b reductase 1)
- CYP4B1 (cytochrome P450 family 4 subfamily B member 1)
- DBN1 (drebrin 1)
- DDIT4 (DNA damage inducible transcript 4)
- DKK1 (dickkopf Wnt signaling pathway inhibitor 1)
- DNAJB1 (DnaJ heat shock protein family (Hsp40) member B1)
- DNASE2 (deoxyribonuclease 2, lysosomal)
- DPYSL2 (dihydropyrimidinase like 2)
- ECI2 (enoyl-CoA delta isomerase 2)
- EMP2 (epithelial membrane protein 2)
- ENO2 (enolase 2)
- ENPP2 (ectonucleotide pyrophosphatase/phosphodiesterase 2)
- EYA2 (EYA transcriptional coactivator and phosphatase 2)
- F2R (coagulation factor II thrombin receptor)
- FABP5 (fatty acid binding protein 5)
- FKBP1A (FKBP prolyl isomerase 1A)
- FOLR1 (folate receptor alpha)
- GNPTAB (N-acetylglucosamine-1-phosphate transferase subunits alpha and beta)
- GSTA1 (glutathione S-transferase alpha 1)
- HERPUD1 (homocysteine inducible ER protein with ubiquitin like domain 1)
- HMGB3 (high mobility group box 3)
- HNRNPA0 (heterogeneous nuclear ribonucleoprotein A0)
- HOXA5 (homeobox A5)
- HPGD (15-hydroxyprostaglandin dehydrogenase)
- HSP90AB1 (heat shock protein 90 alpha family class B member 1)
- HSP90B1 (heat shock protein 90 beta family member 1)
- HSPA1A (heat shock protein family A (Hsp70) member 1A)
- HSPA8 (heat shock protein family A (Hsp70) member 8)
- HSPD1 (heat shock protein family D (Hsp60) member 1)
- HSPH1 (heat shock protein family H (Hsp110) member 1)
- ID3 (inhibitor of DNA binding 3)
- IDO1 (indoleamine 2,3-dioxygenase 1)
- IFITM1 (interferon induced transmembrane protein 1)
- IFITM2 (interferon induced transmembrane protein 2)
- ITPR3 (inositol 1,4,5-trisphosphate receptor type 3)
- LAPTM4B (lysosomal protein transmembrane 4 beta)
- LGALS3BP (galectin 3 binding protein)
- LIPA (lipase A, lysosomal acid type)
- LY6E (lymphocyte antigen 6 family member E)
- MAGED1 (MAGE family member D1)
- MALL (mal, T cell differentiation protein like)
- MAT2A (methionine adenosyltransferase 2A)
- MDK (midkine)
- METTL9 (methyltransferase 9, His-X-His N1(pi)-histidine)
- MGAT4B (alpha-1,3-mannosyl-glycoprotein 4-beta-N-acetylglucosaminyltransferase B)
- MKNK2 (MAPK interacting serine/threonine kinase 2)
- MLLT11 (MLLT11 transcription factor 7 cofactor)
- MME (membrane metalloendopeptidase)
- NETO2 (neuropilin and tolloid like 2)
- NR2F6 (nuclear receptor subfamily 2 group F member 6)
- NRN1 (neuritin 1)
- OLFML3 (olfactomedin like 3)
- PAM (peptidylglycine alpha-amidating monooxygenase)
- PGK1 (phosphoglycerate kinase 1)
- PKM (pyruvate kinase M1/2)
- PRDX4 (peroxiredoxin 4)
- RABAC1 (Rab acceptor 1)
- RARRES1 (retinoic acid receptor responder 1)
- RFX5 (regulatory factor X5)
- RHOC (ras homolog family member C)
- RNASE1 (ribonuclease A family member 1, pancreatic)
- S100A7 (S100 calcium binding protein A7)
- SCAMP1 (secretory carrier membrane protein 1)
- SCD (stearoyl-CoA desaturase)
- SDC1 (syndecan 1)
- SEL1L3 (SEL1L family member 3)
- SELENOP (selenoprotein P)
- SERPINE2 (serpin family E member 2)
- SFN (stratifin)
- SLC16A1 (solute carrier family 16 member 1)
- SLC1A5 (solute carrier family 1 member 5)
- SLC25A6 (solute carrier family 25 member 6)
- SNN (stannin)
- SPON2 (spondin 2)
- SST (somatostatin)
- TBC1D16 (TBC1 domain family member 16)
- TBCB (tubulin folding cofactor B)
- TLCD3A (TLC domain containing 3A)
- TMEM14A (transmembrane protein 14A)
- TMEM164 (transmembrane protein 164)
- TPBG (trophoblast glycoprotein)
- TPI1 (triosephosphate isomerase 1)
- TPM4 (tropomyosin 4)
- TSKU (tsukushi, small leucine rich proteoglycan)
- TSPAN13 (tetraspanin 13)
- TUBB (tubulin beta class I)
- TUSC3 (tumor suppressor candidate 3)
- UCHL1 (ubiquitin C-terminal hydrolase L1)
- WSB2 (WD repeat and SOCS box containing 2)

Set: BRD-K80348542_-666_HA1E_6.0_h_10.0_um
